Sulconazole-1200 mg/kg in Corn Oil-Rat-Liver-1d
Rattus norvegicus, Enrichr library DrugMatrix

Set type: genes differentially expressed in rat or human cells and tissues after a compound
Resource: https://ntp.niehs.nih.gov/drugmatrix/

Up-regulated or higher (297):
Urod, Guk1, Hmgn1, Lrrc42, Pfdn1, Nop9, Cib1, Tmem205, Rpsa, Oas1k, Rab17, Glul, Cyp51, Rbis, Lamtor2, Psenen, Tmed7, Eef1b2, Selenoh, Ssr2, Psmb10, Gsta2, Pitpnb, Fads1, Csgalnact2,
Cd302, Adprs, Atp5f1d, Tmem53, Amigo3, Trappc6a, Fads2, S100a4, Diaph1, Grpel1, Dpys, Cops4, Tmem208, Apcs, C13h1orf115, Fndc3a, Dohh, Nqo1, Bnip3l, Kdelr1, Stx5, Ppie, Mogs, Fkbp11, Clk4,
Araf, Dcxr, Tnfrsf1a, Mrpl32, Larp4b, Tfam, Ppcs, Fcgrt, Ftcd, Naxe, Cyp3a18, Mrps7, RGD1561181, Chst10, Gmppa, Cyp2a2, Proc, Nme3, Pmvk, Rpl29, Csrp1, Tmem147, Cxcl1, Psme2, Stat2,
Hadh, Isca2, Serping1, Tubb4b, Bach1, Bola1, Lman1, Exosc4, Gchfr, Smad5, Uqcc2, Acp2, Pecr, Psmb4, Aspg, Rarres2, Acaa1b, Mterf4, Washc3, RGD1564906, Amfr, Sdhb, Smpd1, Atp5mc3, Fgf2,
Mrpl9, Pacc1, Sult1e1, Timm10b, Pdia5, Acads, Churc1, Klf9, Nr0b2, Med21, Usp18, Ppa1, Acsm2, Tmem256, Ube2l6, C4bpa, Rpl12, Prxl2b, Lamtor4, Dnajb9, Acadl, Cyp7a1, Grhpr, Prph, Tmem14c,
Oaf, Rps17, Abhd2, Jagn1, Baat, Zfp354a, Gch1, Cyp4f6, Cyp1a2, Pon1, Serpina11, Mpnd, Kmt2b, Aifm1, Vtn, Cope, Sert1, Snrnp27, Pbld1, Sc5d, Psmd3, Slco2b1, Fmo5, Msrb1, Ndufa3,
Tbca, Arl6ip5, Urah, Psme1, Ndufs7, Acaa2, Rpp14, Comt, Cstb, Tacr1, Hspb8, Tpd52l2, Nme2, Nap1l4, Cavin3, Stat3, Mrps33, Tpsb2, Fetub, Psma4, Hsd17b2, Vdac2, Tmem176a, Ndufb8, Psmb9,
Lrpap1, Slc25a10, Pmpca, Mfsd2a, Ctsf, Ubl3, Enpp2, St3gal6, Fabp1, C1qa, Sdf2l1, Sod1, Rpl35a, Usp33, Gadd45gip1, Rps15, Rab11a, Gcgr, Rbp1, Cela1, Rpl32, Azgp1, Tagln2, Selenof, Gbe1,
Orm1, Ldha, Sparc, Ttn, Rpl21, Alas2, Atp6v0b, Rps10, Trappc1, Slc22a18, Ninj1, Nit1, Emc3, Ltap1, Hspa8, Pgcka1, Rdh11, Slc22a1, Mvk, Plbd2, Tsc22d1, Mrps23, Akr7a3, Swi5, Yipf1,
Commd6, Tsku, Gamt, Plekhb1, Itih4, Eif2s1, S100a16, Trim27, Cideb, Cpt1a, Hsd17b10, Pfdn5, Hp, Eef2, Usp5, Ubxn6, Serpina10, Pccb, Napa, Psmb7, Ube2z, Adh4, Rab5if, Mrpl16, Asgr1,
Erlin1, Txn1, Rbks, Farp2, Stmn1, Dnpep, Map2k5, Nedd8, C2, Psmc2, Rps20, Itpa, Ttc1, Uxt, Gckr, Dram2, Ibsp, Sar1b, Bri3, Tsen34, Cyp3a23-3a1, Psma5, Hrg, Fcna, Ephx1,
Cyp2c6, Zfand6, Timm10, Dhrs1, Eif2s2, Asgr2, Mrps12, Popdc2, Selenbp1, Cul3, Lamp1, Slc22a7, Cdc5l, Bsg, Psmd4, Cdc50a, Use1, Tmem223, Txndc15, Mvd, Dnaja2, Lrp1

Down-regulated or lower (303):
Cycs, Slc16a1, Prodh2, Insig2, F10, Mbl1, Ddc, Rfk, Rnase4, Bkgd, Fgf9, Mat1a, Aldh3a2, Fabp7, Bckdhb, Dstn, Gnpnat1, Ece1, Plg, Rnls, Prdx1, Klc4, C5h1orf210, Acox1, Mst1,
Nfe2l2, Arf4, CES5, Srsf5, Acsl4, Pcbp1, Mcee, Pgap6, Septin9, Cth, Snrnp25, Acadm, Prelid1, Ehd1, Tmem150a, Rpl23, Npm1, Pttg1ip, Slc27a2, Tat, Sccpdh, Agxt2, Phb2, Bcap31, Dio1,
C9, Rpl10a, Dhtkd1, Mpc1, Nrep, Kcna2, Lamp2, Ssr3, Degs1, Papss2, Crot, Tspan31, Pnrc1, Plaat3, Kank1, Cisd3, Hacl1, Hsbp1, Sec22b, Depp1, Fmo3, Abi1, Snrpel1, Akr1d1, Rpl10,
Pfkfb1, Otc, Alb, Cpb2, Rraga, Serp1, Serpina3c, Shmt2, Tars1, Hprt1, Gnmt, Eif3h, Hspa5, Ppif, Acox2, Gclc, Gdi2, Hebp1, Rpl39, Hoga1, Dpyd, Cyp2e1, Stac3, Ubqln1, Bet1,
Aox1, Osgin1, Hal, Nit2, Ppp4r3a, Adh1c, Acly, Rnf139, Mrps5, C1galt1c1, Vps51, Calm2, Tarbp2, Pgrmc1, Id3, Katnbl1, Tcp1, Ndufb11, Tpt1, C1s, Fbp1, Glyatl2, Acadvl, Ctsc, Zfp36l1,
Suclg1, Osbpl9, Cisd1, Rps8, Acy1, Tram1, Hmgb1, Ccl6, Rmnd5a, Apoa1, LOC498277, Hadhb, Atp5pb, Fahd1, Gc, Cdo1, Atp1b1, Pxmp2, Chka, Ufsp2, Acta2, Mrps35, Ces1c, Auh, As3mt,
Tln2, Lcat, RT1-Da, Pnrc2, Serpina3m, Fh, Spp2, Stradb, Gstt3, Gls2, LOC685548, Cops9, Tmed2, Pawr, Pah, Hnrnpk, Upb1, Crym, G0s2, Aadat, Cebpa, Thada, Slco1a1, Pdia4, Tnf,
Apoc1, Cyp2c11, Smim14, Cd63, Pgk1, Mtch2, Banf1, Nsdhl, Atp5po, Adtrp, G6pc1, Lipc, Ugp2, Gstm1, Gsta3, Psma1, Vps29, Mgst1, Chchd3, HSD3B, Pklr, Dapk1, LOC302085, Adi1, Gfm1, Txnip,
Ephx2, Tmem248, Rpl6, Bmal1, Dars1, Icam1, Sult2a1, Vamp4, Serpini2, Gldc, Cd74, Mif, Ang, Ces1e, Hao2, Serpind1, Timm23, Akr1c14, LOC120101643, Enpp3, RGD1565889, Papolb, Avpr1a, Psmg1, Lactb2,
Cd14, Fmo1, Psmd2, Msmo1, Nupr1, Bzw1, Serpina3n, Asic3, Decr1, Rida, Gk, C4bpb, S100b, Cyb5a, Rrp7a, Hsd17b12, Uqcrh, Apoa2, Id2, Serf2, Rps6, Selenop, Kansl1l, Pck1, Crem,
Cyp2c22, Nr1h4, Apoa5, Clpx, Atosa, Dmgdh, Perp, Ctss, Nedd4, Lrpprc, Sult1a1, Prkd3, Ppp1r3c, Slc10a1, Mal2, Kynu, Kdelr2, Slc25a3, Pemt, P4hb, Fth1, Scp2, Dusp2, Spcs3, Plpbp,
LOC679725, Akap4, Rps3a, Tm4sf4, Slc2a2, Slc40a1, Prodh1, Nlgn2, Hmgcs1, Mrpl17, Ca3, Slc38a2, Nipsnap1, Hspe1, Uox, Ccdc47, Sdcbp, Golga7, Myh9, Psmb2, Ghdc, Acsl1, Retsat, Cmc1, Slc37a4,
Cept1, Cltc
